# BRD-K59667434

Organism: Homo sapiens
Source: Harmonizome dataset LINCS L1000 CMAP Chemical Perturbation Consensus Signatures
Set type: small molecule perturbation
Association: gene-small molecule associations by differential expression of gene following small molecule perturbation
Measurement: gene expression by L1000 assay

Increased expression (276):
CBX3, PACSIN3, C1orf216, RTCB, SLC2A4, IL18BP, KNOP1, FSCN2, MCMBP, MSLN, PRLH, ZNF613, HGFAC, KRT36, LRRC3, MGRN1, GSC2, ZMYM1, S1PR4, ETV4, TLE2, CDH9, OMP, XCR1, MC3R,
IFNW1, COL9A1, CEP63, KIF18B, CEACAM3, MRM2, S1PR5, PPP2R3B, TMEM186, SOX18, LIM2, ACR, CNMD, ZNF771, LBR, GRK1, FGF3, OR7A17, OR2J3, OR11A1, KIFC3, CCIN, TSKS, TNFRSF12A, HYAL2,
PCDHB8, TSSC4, PIWIL2, RAB9BP1, BPESC1, PWP1, ZNF391, JPH2, TGFBRAP1, COL9A2, LGSN, TXNRD2, GAS2L1, OR2F2, DUS2, MRPL41, RFPL1, BMP8B, TNP2, OCM2, GNAT1, CFAP43, DRD2, MRM1, SEPTIN7,
PLEKHG3, LHX5, PARP3, GUCY2F, NUBP2, SMAD2, SHH, CNDP2, ZFYVE16, GEMIN4, DACH1, NPRL3, CDH10, ZNF205-AS1, NPBWR2, TEAD4, PPP1R37, TRAIP, PIGL, H4C7, IL12B, RGS12, TNN, PHLDB1, AANAT,
HOXD9, PHLDA3, B3GALT5, DOT1L, MYBL1, FGF18, EVA1B, MAPK4, B4GALT2, NR5A1, PITPNM3, THOC5, MROH7, SMS, CXCR2, DDX4, POU3F3, TRAPPC8, PPY2P, GPR161, ENO1, OR1E1, CCAR2, H3-4, ACOT9,
OSBP2, SHANK1, CLSPN, HIC1, GJA5, DAPK3, PRSS50, ADGRB2, ESRRB, GAPDHS, GJA3, ULK2, TMEM121, PIMREG, TMEM177, CLCA3P, SRCAP, TENM1, CDH4, KLHL22, GRID2, GPR88, BEGAIN, NEUROG3, H4C1,
SNAPC2, FAM111A, OGN, TSSK2, NFIB, PAX4, TWF2, AFDN-DT, PTH, QTRT1, UTP14A, CHMP6, NPPC, ORC5, ZNF768, TAS2R13, RBL1, HCFC1R1, RHBDF1, SPON2, CLBA1, TRMT61A, PCDHA10, GCM2, OR3A3,
GIPR, SPO11, MAP2, MAT2A, ZDHHC8BP, IFI35, AAGAB, PHF20, CLDN11, MLN, HAUS7, PHF14, OR1G1, MYO3A, XPA, ANTKMT, GRIK4, GRIN2D, KLK2, CTDNEP1, NECAB3, MPG, NCK2, PEX26, MPIG6B,
IDH3B, ADO, SEMA4C, VSX1, DUSP21, FNDC8, SLC8A1, CPTP, PDC, SCRT1, ADM2, REXO4, RHOT2, FCGR1A, NFE2, KCNJ10, MOS, CTDSP1, TLE6, GNLY, MYO19, RRP7A, ZNF711, ARHGAP11A, TBL3,
RHOC, RHBDD3, ATXN7L1, PTK7, TRAPPC3, VENTXP1, NCR1, ANGEL2, GPD1, PRPS1L1, OXCT2, IGF2BP3, KLF3-AS1, NUCKS1, ZNF785, NBL1, NRL, EXO5, ADGB, HTR1A, CTAGE11P, BRS3, RLN1, KCTD17, QTGAL,
E4F1, MEGF6, OR10H2, PANK2, IFNA1, MTNAP1, SNRNP35, ZNF358, DGCR8, TNMD, ASCL2, METTL9, TMEM158, LEP, WT1-AS, DKC1, DENND1A, WNT3, TMEM127, CTPS1, VHL, BCL7C, SFMBT1, PDLIM2, FAM135A,
SLC15A1

Decreased expression (179):
PDIA4, HSPA5, CDK2AP2, ARMCX1, IRF8, HERPUD1, DNAJB9, SEL1L3, CRELD1, ATP2A2, MAP1A, HSPE1, DEPTOR, CHORDC1, NKRF, HYOU1, PLA2G4C, HSP90B1, TSC1, DNAJB4, GIT2, ZNF331, DNAJC3, IKZF5, HSPH1,
SEL1L, RPS11, TMEM50B, GYS1, CD164, CCDC28A, PLPBP, SLC43A1, LRRC59, MANF, SSR3, AHSA1, SLC35B1, PDIA6, PER1, RHOH, MAN1A1, BEX4, EAF2, CACYBP, RNASE6, NFIL3, DTX4, PJA2, LPAR3,
PLEKHF2, BAG3, CA2, MRPL18, NEU1, TP53BP2, XBP1, ARMCX3, ATP10D, GFPT1, PCF11, GOT1, DEPP1, HIPK1, CANX, HSPA13, ATF6, TPP2, RPS20, TBC1D8B, SLC17A5, HMBOX1, RIDA, HSPA4, CLCA2,
ZNF274, COPG1, MLEC, YPEL5, MILR1, DNAJA1, SNTB1, ALDH6A1, CWC25, GNG7, APBB1IP, PDE4DIP, FCHSD2, DUSP10, GATM, FNDC3B, MAP1LC3B, CHMP2A, DDR2, ENTPD7, PCK2, MZB1, GLRX, UXT, IRAG2,
SERP1, MTMR4, BCAS2, BCKDHA, LOC730101, TIMP3, SRPRB, PPIB, AMPD3, SYT2, BBS1, EDEM3, CAPN7, PNRC1, AHCYL2, SEC13, ABCA1, SLC17A9, STT3A, COPB1, AKAP9, SERPINA3, SERPINH1, TSC22D3, ATP2C2,
MTARC2, TMEM243, STIP1, SPRING1, LILRB4, RPS6KB1, CSF1, CTR9, ISCU, JCHAIN, NNT, CRELD2, NFE2L1, CNNM2, RPL27A, KIFAP3, NFKB1, SCUBE3, SLIT2, GOLGA5, COPA, CD69, RAB1A, FAM193B, RSU1,
ALDH2, SERINC1, ITM2C, HBP1, NPC1, KLF9, ATP7A, SELL, LAPTM5, FBXL14, FAM117A, MAN2B2, EIF4EBP1, MYO1B, RSRC2, NMD3, BLNK, EDEM1, OSBP, POU2AF1, ALDH1A1, STK17B, GSTA4, DDIT4, MREG,
DNAJB1, DERL1, HSPA6, ACSL4
